Organism: Homo sapiens
Source: Harmonizome dataset LINCS L1000 CMAP CRISPR Knockout Consensus Signatures
Set type: gene perturbation
Association: gene-gene associations by differential expression of gene A following perturbation of gene B
Measurement: gene expression by L1000 assay

Increased expression (249):
RPS4Y1, EIF1AY, KDM5D, MYBPC1, SIK1, PCNA, SERPINB5, PLTP, VSIG4, FXYD3, DAPK1, AK1, DDX3Y, KCNJ15, S100A2, BEX3, RTN2, TNNC1, S100A8, CCP110, ANOS1, ME2, CEACAM6, IFI44L, DRAM1,
TTN, CRYAB, ACTA1, CD163, MEF2C, STOM, TSPYL5, SAMD4A, KRT6A, XPO7, ATP2A2, NSDHL, KDSR, MB, PLCB4, OAS3, RSAD2, ISG15, KRT14, C1QA, IFIT1, PDE4DIP, CYP26B1, RNASE1, PLN,
SLN, KLHL41, LIMCH1, COQ8A, GPX1, MYL1, C1QB, RFX5, IRAK1, FERMT1, CASQ2, MYOZ2, CAV1, SSR4, TNFAIP6, MLLT3, KRT16, TP63, MFAP4, MFAP5, MX2, DDX21, DES, TPM3, PROCR,
FABP7, HOPX, RNPS1, QDPR, MYL2, RRAGD, TSEN2, ASCL1, OAS1, PKP1, PSMD5, CSRP3, MGP, DKC1, RET, LAMP3, S100A9, MX1, LMO3, GDE1, FNBP1, F13A1, SPRR1B, GNG11, SLC16A1,
PLS3, NRN1, AKR1B1, MTCL1, CTSE, CHGB, PHYH, SIRPA, S100A7, TRIM44, SUMO3, INPP4B, OPHN1, ZDHHC11, SYNM, CKM, STK39, FAR2, NKX2-1, VPS35, IL32, RPL10, MALL, ALDH1A1, SSPN,
VANGL1, CD14, SOD2, TYRP1, NXN, MT1E, TNNC2, KCNS3, CD59, CEP170, FLI1, FMO2, TM6SF1, USP9Y, EEF1A2, CHI3L2, SLC2A5, ODAM, BMAL2, BMP6, LDB3, SYNPO2L, SCD, TGFBR2, ACKR3,
RETSAT, ARHGAP32, COLEC12, THEMIS2, TNNI1, ABCA3, TRIM29, S100P, COBLL1, LPCAT1, TRIP13, FGFBP1, TCIM, STX3, FAM216A, KPNA6, HERC5, KRT17, OXA1L, IL1RN, ATP1A2, FYCO1, MTUS1, PI3, PRL,
TNNI2, ADAMDEC1, CXCR4, CYP4B1, HSPA4L, TNFAIP2, EREG, ANXA3, SFTPD, MKNK1, GLS, ITGA6, MRPL34, FCGR3B, RYR1, SAMSN1, MMRN1, COX6A2, ERBB2, CCR1, ITGB2, CSTB, KRT6B, VPS13A, CSF1R,
BTG2, LUM, CACNA1A, MARCHF3, SLC31A2, TASOR2, CDCP1, CD164, GPSM2, ADGRA3, EFNA1, C1orf116, SPAG6, LAMA2, IFIT3, MYH2, CPA3, AHNAK2, ELK3, CTSZ, AKAP8, FBLN2, TRIM14, SMPX, PRPF4,
DUSP6, LTF, CELF2, BMP2, FBN2, SELENOW, PDE4B, ITSN2, UQCR10, FJX1, FOXC1, PHB1, SQLE, CHAC1, SLCO3A1, NRIP3, CAB39, CD44, JAG2, THBS4, ACSL1, EFEMP1, NIP7, USP32P2

Decreased expression (250):
XIC, RGS4, TRIB2, PDGFRA, NUSAP1, CA12, CA2, SERINC5, FGG, LEF1, SMC1A, IGFBP2, ADD3, ALCAM, ANO1, LSM5, FGB, ALB, SCGB1D2, CRIP1, PLIN2, NID1, SUPV3L1, AZGP1, AGR2,
PLAT, PLPP3, TAC1, SCGB2A1, CLU, MEIS2, PHLDA1, HSD11B1, MYRF, SPON2, TMEM100, CD81, NRGN, NID2, TSC22D1, GPM6A, OPN3, PAPSS2, AGTR1, ENC1, CCDC47, TGFBI, ALDOB, GREB1, XPNPEP1,
UCHL1, ARID4A, NR2F1, PLPPR1, CHMP4A, TMSB15A, PCK1, FGA, SCGB2A2, AGT, LAMP5, ITIH1, SERPINA1, PUF60, UGT2B15, UGDH, IKZF1, WT1, LGALS3, GALC, IL2RG, RUBCNL, MLPH, NVL, MUC16,
VCAM1, BCHE, NPTX2, UGT2B28, SLC47A1, ZFP36L1, APOA1, SRGN, EIF5A, LDB2, NPTN, APOM, ESR1, CLMN, CAMK2N1, SST, IGFBP4, HLA-DRB1, ID4, PENK, MATN2, IGFBP5, SKIC8, PBLD, APOB,
ALDH1A2, EMX2, GSTA1, FGFR1, RTN1, HNRNPL, GBA1LP, CYP1B1, SPON1, MAP2K6, CYP2E1, CES1, MDK, PTPRG, RNH1, VDAC1, NEO1, PRKACB, INAVA, CDC42, LYPD1, CDO1, SORBS2, STC1, SIGIRR,
IQGAP2, SGPL1, WNT5A, GATM, BLVRB, AHSG, SERPINA5, CDH6, OSBPL10, MYOF, SPRED2, CTNNAL1, RNF43, REG3A, ABCG2, ATXN1, LY75, ENPP2, CAPN2, SCAND1, ARSL, EYA2, CUTA, TERF1, CXCL12,
PRKCA, KYNU, APOA2, UGT2B4, MTMR11, CLDN3, ELF3, MPPED2, PTGER2, RIT1, COG7, PDZK1, CANT1, CPM, NLRP2, AADAC, REC8, SALL1, SUCO, THY1, PCCA, EDN1, PPIB, CTSW, ASRGL1,
SIDT2, SEC23A, LRRC17, DDAH2, EFNB2, EPS8, HCRT, SERPINA6, RCAN2, ARG1, PEG3, FASN, IGFBP1, CPT1A, BMP7, PCP4, APCS, RNF5, HPX, FZD10, KRT8, CTH, CYP39A1, EFCAB11, ACAN,
APOC1, HOXB6, LDLRAD4, ARPP21, EIF2S3, TRPV2, PLCB1, DDX11, GCHFR, NHERF1, TSPAN6, HOXC6, ANXA5, TSPAN12, LEPR, AKR1C3, KLK3, CRIP2, RNF167, CST7, APOC3, FOXG1, CFI, G6PC1, APBB2,
NDN, PRKCB, RCBTB2, PLAAT3, MYB, PLG, ALDH1L1, G0S2, SLC44A4, CARHSP1, MTA1, EPHB6, GPM6B, TNFRSF4, ANXA2, CCND2, DNASE1L3, NEK2, PJA1, COL6A3, PDIA3, PRKD1, ITGAL, PID1, UPB1

Gene list: GPA33
glycoprotein A33 (transmembrane). The glycoprotein encoded by this gene is a cell surface antigen that is expressed in greater than 95% of human colon cancers. The open reading frame encodes a 319-amino acid polypeptide having a putative secretory signal sequence and 3 potential glycosylation sites. The predicted mature protein has a 213-amino acid extracellular region, a single transmembrane domain, and a 62-amino acid intracellular tail. The sequence of the extracellular region contains 2 domains characteristic of the CD2 subgroup of the immunoglobulin (Ig) superfamily. [provided by RefSeq, Jul 2008] (NCBI Entrez Gene Database, 10223)
Link: https://ncbi.nlm.nih.gov/gene/10223
